ozagrel-3503
Homo sapiens, Harmonizome dataset CMAP Signatures of Differentially Expressed Genes for Small Molecules

Set type: small molecule perturbation
Association: gene-small molecule associations by differential expression of gene following small molecule perturbation
Measurement: gene expression by microarray

Increased expression (98):
STAT2 ABCA7 MUC2 TBC1D2B HEG1 CHD5 IL1RN IL11 EVX1 PVR CYLD DIS3 PRB3 NNMT RRP8 FCGR2C DYRK1A XRCC6 TSHR UBOX5 ZNF423 CYP2E1 PDE4D CORO2B IL2RB
SLC13A3 GFER FCMR DNASE1L2 GUCA1B SRSF7 RNASE2 ZNF783 NIPAL2 RAB3IL1 LTBP4 GJA4 ZNF224 DOK2 EXT1 SEL1L LBX1 HNRNPD ESRRA MLLT10 PPIL2 CAVIN1 PTHLH SPOCK2 PDCD6
KCNH1 SKIL RPS3A PNPLA3 CLCN6 MYCNOS ADGRB1 CD82 ARMCX2 ARHGAP33 OSGIN1 PTPRM PCDHB12 KLF6 CHGB ACAP1 SEMA6A SNPH CHST3 RAP2B TMEM212 NEUROD1 GSK3A CARD9 ALDH3B1
HLA-C BLTP3B KPNA5 MYH7 EIF1AY MAOB CDC42EP1 HAS1 ASB4 APBB2 CCDC57 CYP2A7 TRPM8 NFATC1 CDS1 FOSL2 ACAA2 ARFGEF2 LPAR4 CADM4 LAMA4 ADD2 DNAJA4

Decreased expression (100):
OR7E47P, RIPK1, IMPACT, ARSB, RIN2, SRD5A3, LIN7A, ACYP2, PLA2G3, FA2H, SCRN3, SH3BGR, STRN4, RGS19, CFD, C19orf73, PDK1, SLC20A2, IRF6, CHKB, FKBP5, LRIG1, RPAP1, PRKAR1B, SUPT3H,
ATP6V0A4, GRTP1, PLD2, CCDC121, NPFFR1, SPSB1, ZNF768, SLC12A7, RBL1, ZFP30, KLHL36, ROM1, PIBF1, CTDP1, PLCG2, CCDC186, WDCP, CCNL2, MUL1, MAP3K2, FBXW7, CBX4, LARP6, CDKL3, ZSCAN26,
MTNAP1, FURIN, SERPINE2, NUBPL, OSGEP, ZC3H3, ADAP2, GSTCD, H1-3, CCDC85C, MTF1, CNGB3, PUS7L, WDR25, ITPKB, SUZ12P1, ZNF324, TBX19, GABRB2, CWC25, USP20, KLHL12, ZNF747, SYNGR3, VPS26C,
GTF2I, CAMTA1, NMU, SLC25A21, TPRA1, NOL12, PLEKHA6, CGA, UBXN6, TNFSF9, ADM, IDI2-AS1, RGL2, FBXL6, KCTD20, WLS, STX17, ZCWPW1, HDAC4, FZD4, MXD3, ZNF586, WDR18, LOC390998, TAOK1
